# LJP006 MDAMB231 3H-dasatinib-10

Organism: Homo sapiens
Source: Enrichr library LINCS L1000 Chem Pert
Set type: genes differentially expressed after treatment with a drug or compound
Resource: https://clue.io/

Up-regulated or higher (53):
- ABCC5 (ATP binding cassette subfamily C member 5)
- ABL1 (ABL proto-oncogene 1, non-receptor tyrosine kinase)
- ACTA2 (actin alpha 2, smooth muscle)
- ACTG2 (actin gamma 2, smooth muscle)
- ARID4B (AT-rich interaction domain 4B)
- ASS1 (argininosuccinate synthase 1)
- BASP1 (brain abundant membrane attached signal protein 1)
- CCNG1 (cyclin G1)
- CDKN1A (cyclin dependent kinase inhibitor 1A)
- CEBPB (CCAAT enhancer binding protein beta)
- CHAC1 (ChaC glutathione specific gamma-glutamylcyclotransferase 1)
- CNN1 (calponin 1)
- COLEC12 (collectin subfamily member 12)
- CXCL5 (C-X-C motif chemokine ligand 5)
- CXCL8 (C-X-C motif chemokine ligand 8)
- DDIT4 (DNA damage inducible transcript 4)
- DUSP1 (dual specificity phosphatase 1)
- FNBP1 (formin binding protein 1)
- GAS1 (growth arrest specific 1)
- GREM1 (gremlin 1, DAN family BMP antagonist)
- GRIA2 (glutamate ionotropic receptor AMPA type subunit 2)
- HBB (hemoglobin subunit beta)
- HNRNPD (heterogeneous nuclear ribonucleoprotein D)
- HOXA10 (homeobox A10)
- IGFBP5 (insulin like growth factor binding protein 5)
- IL1R1 (interleukin 1 receptor type 1)
- ITM2C (integral membrane protein 2C)
- KCNMA1 (potassium calcium-activated channel subfamily M alpha 1)
- KIF2C (kinesin family member 2C)
- LITAF (lipopolysaccharide induced TNF factor)
- MAGED1 (MAGE family member D1)
- MAOB (monoamine oxidase B)
- MDK (midkine)
- MYH11 (myosin heavy chain 11)
- MYLK (myosin light chain kinase)
- NFIL3 (nuclear factor, interleukin 3 regulated)
- NFKBIA (NFKB inhibitor alpha)
- NLGN4X (neuroligin 4 X-linked)
- NPTX2 (neuronal pentraxin 2)
- NR4A2 (nuclear receptor subfamily 4 group A member 2)
- NUPR1 (nuclear protein 1, transcriptional regulator)
- PDE4D (phosphodiesterase 4D)
- PLEKHA5 (pleckstrin homology domain containing A5)
- PRUNE2 (prune homolog 2 with BCH domain)
- PTGDS (prostaglandin D2 synthase)
- PTN (pleiotrophin)
- RGS1 (regulator of G protein signaling 1)
- RGS2 (regulator of G protein signaling 2)
- RNF144A (ring finger protein 144A)
- TNS1 (tensin 1)
- TSC22D3 (TSC22 domain family member 3)
- TUSC3 (tumor suppressor candidate 3)
- ZNF331 (zinc finger protein 331)

Down-regulated or lower (55):
- CHIC2 (cysteine rich hydrophobic domain 2)
- ADM (adrenomedullin)
- KRT18 (keratin 18)
- HES1 (hes family bHLH transcription factor 1)
- GGH (gamma-glutamyl hydrolase)
- PHACTR2 (phosphatase and actin regulator 2)
- JAG1 (jagged canonical Notch ligand 1)
- CDK5R1 (cyclin dependent kinase 5 regulatory subunit 1)
- CCND1 (cyclin D1)
- MYC (MYC proto-oncogene, bHLH transcription factor)
- F2RL1 (F2R like trypsin receptor 1)
- FST (follistatin)
- EREG (epiregulin)
- TIMP3 (TIMP metallopeptidase inhibitor 3)
- DUSP6 (dual specificity phosphatase 6)
- CXCL14 (C-X-C motif chemokine ligand 14)
- JUN (Jun proto-oncogene, AP-1 transcription factor subunit)
- ADORA2B (adenosine A2b receptor)
- EPHA2 (EPH receptor A2)
- ISG20 (interferon stimulated exonuclease gene 20)
- FOSL1 (FOS like 1, AP-1 transcription factor subunit)
- FABP4 (fatty acid binding protein 4)
- PHLDA2 (pleckstrin homology like domain family A member 2)
- TM4SF1 (transmembrane 4 L six family member 1)
- MICAL2 (microtubule associated monooxygenase, calponin and LIM domain containing 2)
- CD36 (CD36 molecule (CD36 blood group))
- SOX9 (SRY-box transcription factor 9)
- THBS1 (thrombospondin 1)
- SORL1 (sortilin related receptor 1)
- RLIG1 (RNA 5'-phosphate and 3'-OH ligase 1)
- PLEKHF2 (pleckstrin homology and FYVE domain containing 2)
- AK4 (adenylate kinase 4)
- AQP1 (aquaporin 1 (Colton blood group))
- FZD7 (frizzled class receptor 7)
- BIK (BCL2 interacting killer)
- SPRY2 (sprouty RTK signaling antagonist 2)
- ITGA6 (integrin subunit alpha 6)
- BMP4 (bone morphogenetic protein 4)
- TMEM126B (transmembrane protein 126B)
- F3 (coagulation factor III, tissue factor)
- PHLDA1 (pleckstrin homology like domain family A member 1)
- EMP1 (epithelial membrane protein 1)
- ENC1 (ectodermal-neural cortex 1)
- EGR2 (early growth response 2)
- EPB41L4B (erythrocyte membrane protein band 4.1 like 4B)
- EFEMP1 (EGF-like fibulin extracellular matrix protein 1)
- MAP7 (microtubule associated protein 7)
- IGF2BP3 (insulin like growth factor 2 mRNA binding protein 3)
- YWHAE (tyrosine 3-monooxygenase/tryptophan 5-monooxygenase activation protein epsilon)
- LHFPL6 (LHFPL tetraspan subfamily member 6)
- ADRB2 (adrenoceptor beta 2)
- L1CAM (L1 cell adhesion molecule)
- LTF (lactotransferrin)
- CD24 (CD24 molecule)
- SERPINE1 (serpin family E member 1)
